Diammonium Glycyrrhizinate_SW 1271
Homo sapiens, Harmonizome dataset Tahoe Therapeutics Tahoe 100M Perturbation Atlas

Diammonium Glycyrrhizinate perturbation in SW 1271 cell line (Tahoe Therapeutics)

Set type: drug perturbation
Association: gene-drug perturbation associations by differential expression of gene following drug perturbation
Measurement: gene expression by RNA-seq

Increased expression (100):
TMSB10 DPYD MACF1 DSCAM AKAP13 FMNL2 LDHA HSP90AA1 MBNL1 IGFBP3 TPI1 SEMA3A MAP3K5 GPC6 NAP1L1 CD44 RPS12 NAMPT ENO1 BASP1 SEMA3C RBM25 GSK3B DDX5 CLTC
CXCL8 LOC112694756 CALR ITGB1 ANKRD28 ETS1 RSF1 BBX TEAD1 FBXL17 PBX3 WSB1 DERA ITPR2 HNRNPDL REV3L ASAP1 VIM RSRC1 FLNB SBF2 KIAA1958 PHF21A AKAP9 EIF4G3
PGK1 KIAA1328 ASXL1 LSM14A BAZ2B MBNL2 YWHAB TRIO ADGRG6 OSMR BTG1 DTNA THOC2 ATP1B3 MAP1B RNASE1 ENO2 FXR1 RPL11 UBE2D2 DYNC1I2 RASAL2 RECQL ACER3 AP2B1
CARD16 GRB10 RORA AHNAK2 PLEKHA5 KLF7 PPIG HNRNPA2B1 RPL9 DARS1 INSR B2M NEDD4 CPNE3 RERE HILPDA EIF4G2 PRPF40A CSNK1G1 HIVEP3 ABL2 NDRG1 SKIC3 EP400 ASAP2

Decreased expression (100):
PTMA, TPT1, RIGI, ZC3HAV1, OASL, IFIT3, RPLP1, GOLGA4, ANKHD1, IFIT2, TAF1D, RPS8, S100A10, ABTB2, HNRNPC, HSPA5, GNAS, RAB1A, SDC4, MCTP1, NGLY1, POM121C, RPL35A, SNX14, ASH1L,
N4BP2L2, IFIH1, ZNF638, AGAP1, POLR2A, GBE1, SRPK2, TLK1, ERC2, MGAT5, HOOK2, SLC16A3, USP53, LOC102724023, GLRX, ARID2, IL6ST, SAFB, CHSY1, ISG15, H3-3B, GOLGA3, RCOR1, KTN1, UBE2O,
ATP2B1, NUMB, SMURF1, PLOD2, RPL31, SP100, MED13, LMO7, YWHAZ, MAP4K4, SH3KBP1, PNRC1, PITPNC1, IFITM3, DEK, GNA12, RPS28, EP300, BRD4, CAPZA1, ZSWIM6, HNRNPH1, RPS6, NUP58, MARK3,
RPL34, ACTR3, SPOCK1, RPL27A, NF1, FTH1, PRELID2, GDI2, COMMD1, CCDC138, SRSF9, USP3, SRP54, NFE2L2, RPS15, PRKCE, FAM53C, GNB1, MRTFA, UBC, CTBP2, FAM3C, PARD3, NIBAN2, SLC20A1
